Organism: Homo sapiens
Source: Enrichr library Gene Perturbations from GEO
Set type: genes differentially expressed after knockdown, knockout, mutation or overexpression of the named gene
Resource: http://www.ncbi.nlm.nih.gov/geo/

Up-regulated or higher (301):
RPL21, CTH, NARS1, HMGB1, CARD16, TGFBR1, TPM1, EEF1G, SPPL2A, MPLKIP, SAT1, TPM4, TOMM20, UBE2S, LINC02381, ATIC, SET, MT1HL1, POMP, BCAT1, HSPA5, SNHG32, DDR2, SPDL1, MMADHC,
VLDLR, CALM2, IL13RA2, SNHG8, NME1-NME2, LRRC8D, CTHRC1, AMIGO2, NPTN, ERO1A, RPS12, POLR2I, HNRNPC, MT1E, UBE2E3, MCUR1, SLC25A5, SLC7A5, EIF3CL, LOC285628, GAGE12E, RPL32, SERPINE2, GJA1, ASS1,
H1-2, CEBPZ, SPCS1, ANP32B, RPS25, DUT, AARS1, RAB13, RPL24, RSL24D1, RPL14, RPS29, PRR13, DDIT4, KPNB1, TRIB3, CEBPB, SEC13, NDUFA13, TMSB10, YPEL5, RPL17, SLC39A6, PSMC3, RPL19,
NNMT, BOLA3, OLFML3, ANGPTL2, PFDN2, SEC31B, S1PR3, ZFAS1, OCIAD2, CDK7, GAGE5, NFKBIA, PABPC3, IARS1, ERLEC1, GTF2H3, PLK2, PRDX6, EIF3I, CLIC4, CXCL1, SELENOT, PTGR1, MRPS24, GALNT1,
PLOD2, SNHG16, ANXA5, SLC7A11, NPM1, RUMY4, SLC2A3, CLDN16, GAS5, GAGE3, MT2A, NT5C3B, PMAIP1, RPL30, FTH1P5, ATP5MK, LGALS3, ID3, PSME2, ACTG1, NDUFS5, METTL23, CD44, STOML2, ATP5F1C,
PTPRO, RPL10A, TFPI2, RAI14, LDHB, RPL26, COL6A3, GSTO1, TARS1, GCLM, YWHAE, ODC1, BZW2, LOC100505584, RPL7L1, PKIB, LGALS1, FADS1, HEG1, IFRD1, CARS1, ITGA5, HSPD1, SRPX, RPL39,
GAGE12I, VEGFA, SEC61G, STT3A, IL6, REPIN1, EMG1, EEF1A1P9, SNHG6, UGCG, PHGDH, WARS1, SLC38A2, XPOT, GINM1, PTTG1, SNURF, SLIRP, PSAT1, TAF9, SARS1, LTAP1, RPSA, RPL9, ADAM9,
GPX8, NME7, WSB2, YARS1, ERRFI1, NDUFA1, LOX, CH25H, NHP2, SHC1, CKS1B, TMBIM6, RPL7A, PDIA6, CTNNAL1, CLIC1, MXRA7, ENO1, RFXANK, SLC38A1, COX7A2, MT1H, CLDN11, XBP1, RABGGTB,
YBX1, SEM1, VCAM1, CXCL8, SLC1A5, HSPE1, TMED9, RPL35A, NDUFA12, MTHFD2, TMED5, IL6ST, ATF4, EMP1, SLC3A2, HLA-DMB, INHBE, NUPR1, CCNG1, RPS9, CNBP, NFKBIZ, FTL, EIF4EBP1, CKAP4,
AKR1B1, HERPUD1, C3, MAPK6, PCBP1, HDGF, SEC22B, GSTP1, SDC2, LYSMD2, PCSK1, GARS1, LYPD6B, SMS, SOD1, SOD2, KNSTRN, EIF2S2, COL4A1, SH3GLB1, MRPL3, MAT2A, MT1X, FN1, H4C3,
MIF, SNRPD2, RCN1, CCT7, ICAM1, SLC43A3, CFL2, NELFE, CCNB1IP1, NEK7, GPX4, CEBPD, HTRA1, RARRES2, ATP5F1E, PRDX1, SLC39A14, SLPI, SNAPC1, GAGE8, PMPCB, CS, HMGB3P1, OAZ1, RPF2,
RND3, CT47A7, EPRS1, BZW1, C6orf120, CPD, EIF1, TXN, TMEM9, SGK1, ZCCHC9, RPL36, SNHG1, CIAO2A, FOXD1, MARS1, CALU, SHMT2, LDHA, LRP11, LOC728825, ASNS, CFI, DUSP6, TBCA,
TENM2

Down-regulated or lower (299):
ABHD3, ADAR, ANAPC13, ANXA2, AP1G2, ARL6IP1, ARPC1A, ATP2C1, ATP5PB, ATP6AP2, ATP6V0B, ATP6V0D1, ATP6V1A, ATRAID, B2M, BABAM1, BAMBI, BANF1, BCAP31, BEX1, BOC, BST2, BUB3, C12orf57, C18orf32,
CALM1, CBX6, CCN1, CCN2, CCT3, CD164, CD63, CD81, CD9, CDC26, CDC42EP3, CDK2AP1, CHCHD2, CLK2, CLSTN1, COL1A2, COL3A1, COL5A2, COX8A, CPSF4, CSDE1, CSK, CTSH, CTSV, DBI,
DDAH1, DDOST, DDR1, DDX24, DDX39A, DDX39B, DHCR24, DNAJA1, DNM3OS, DNMT1, DPYSL3, DTX3L, EDIL3, EEF2, EFEMP1, EFHD1, EFNB2, EGR1, EIF3D, EIF4A3, EMP3, F2RL1, FAM156B, FAM162A, FAM32A,
FILIP1L, FNBP1L, FSTL1, FUCA2, FXYD6, GABARAP, GANAB, GAS1, GGH, GNA13, GNPDA1, GPS1, GRN, GSKIP, GTF2IP1, H2BC12, H2BC5, H3-3B, H3P6, HDHD2, HERPUD2, HLA-A, HLA-B, HLA-C, HMGCR,
HMGN2, HNRNPH1, HSP90AB1, HSPA1A, HSPA1B, HSPA8, HSPBP1, IER2, IER3, IFI27, IFI44, IFI44L, IFI6, IFIT3, IFITM1, IFITM2, IFITM3, IFNGR2, IGFBP3, IGFBP5, IGFBP6, IRF2BPL, IRF9, ISCA2, ISG15,
ITM2B, KIF18B, KPNA2, KRT10, LAMB1, LAMTOR1, LAP3, LAPTM4B, LGALS3BP, LMNB1, LRRC17, LRRC47, LRRC8A, LRRN3, LY6E, MAEA, MAGEC1, MAGED1, MAGED2, MAP3K4, MAPRE1, MARCKSL1, MCM3, MFAP2, MGP,
MINPP1, MIR1244-3, MIS12, MRPL32, MRPL34, MRPS2, MRPS35, MT-CO2, MT-ND4, MX1, MXRA5, NACA4P, NBPF14, NBPF15, NDUFB11, NDUFS2, NDUFS3, NEDD8, NIPSNAP2, NOP10, NORAD, NPC2, NPLOC4, NRAS, NUCLEOLIN,
OS9, PABPC4, PALLD, PAM, PARP1, PCDH8, PCDHB2, PCDHB5, PCDHGA11, PCOLCE, PDCD10, PENK, PGM2L1, PHB2, PIK3R1, PLOD3, PLS3, POLE3, PPIC, PPP1CC, PPP2R1A, PPT1, PRDX5, PRPF8, PRSS23,
PSAP, PSMA4, PSMA6, PSMB4, PSMD3, PSMG1, PTN, PTPRF, PTRH2, PTTG1IP, PURB, QARS, RACGAP1, RACK1, RAD51AP1, RBFOX2, RCC2, REEP5, RGS2, RNASEK, RNPS1, RPL11, RPL34, RPL41, RPL8,
RPS13, RPS16, RPS19, RPS2, RPS4X, RTN3, RTN4, S100A2, S100A6, SEC61A1, SEMA3E, SERBP1, SERINC3, SKIC2, SMIM30, SNAPIN, SNRPF, SORT1, SOX4, SOX9, SPANXC, SPARC, SPG21, SPOCK1, SRP14,
SRP9, SRSF11, SSR2, STUB1, STX17-AS1, SULF1, SULF2, SUPT16H, TAGLN2, TGFBI, TIMM8B, TIMP2, TM2D3, TM9SF2, TMA7, TMBIM4, TMEM123, TMEM132D, TMEM167A, TMEM258, TMEM59, TMOD1, TMSB15A, TMX2, TNFRSF19,
TNFSF10, TNS3, TOMM7, TRIM28, TRMT112, TTC14, TTC3, TUBA1A, TUBB, TUBB3, TUBB4B, TXNDC15, UBB, UBLCP1, UBR7, UCHL1, UHRF2, UQCR11, UQCRQ, VARS2, VKORC1, VOPP1, YTHDF2, ZMPSTE24

Gene set: ALK KD human GSE7578 sample 132
Study: GSE7578
